Organism: Homo sapiens
Source: Enrichr library LINCS L1000 Chem Pert
Set type: genes differentially expressed after treatment with a drug or compound
Resource: https://clue.io/

Up-regulated or higher (100):
- HBB (hemoglobin subunit beta)
- GAA (alpha glucosidase)
- C6orf62 (chromosome 6 open reading frame 62)
- AAK1 (AP2 associated kinase 1)
- SPDL1 (spindle apparatus coiled-coil protein 1)
- ZKSCAN5 (zinc finger with KRAB and SCAN domains 5)
- CCNF (cyclin F)
- LPCAT4 (lysophosphatidylcholine acyltransferase 4)
- ZNF586 (zinc finger protein 586)
- ITCH (itchy E3 ubiquitin protein ligase)
- BTF3P11 (basic transcription factor 3 pseudogene 11)
- SSBP2 (single stranded DNA binding protein 2)
- ARID4B (AT-rich interaction domain 4B)
- RITA1 (RBPJ interacting and tubulin associated 1)
- TM4SF1 (transmembrane 4 L six family member 1)
- AKAP9 (A-kinase anchoring protein 9)
- DNTTIP2 (deoxynucleotidyltransferase terminal interacting protein 2)
- CDHR1 (cadherin related family member 1)
- YIPF1 (Yip1 domain family member 1)
- SNCA (synuclein alpha)
- FBXL12 (F-box and leucine rich repeat protein 12)
- EMC7 (ER membrane protein complex subunit 7)
- EIF4B (eukaryotic translation initiation factor 4B)
- IFNA2 (interferon alpha 2)
- IL6ST (interleukin 6 cytokine family signal transducer)
- ITGB4 (integrin subunit beta 4)
- ATP2B2 (ATPase plasma membrane Ca2+ transporting 2)
- XBP1 (X-box binding protein 1)
- SEC61A2 (SEC61 translocon subunit alpha 2)
- NPM1 (nucleophosmin 1)
- HRC (histidine rich calcium binding protein)
- NPM3 (nucleophosmin/nucleoplasmin 3)
- H2AC11 (H2A clustered histone 11)
- CDC42 (cell division cycle 42)
- BCL11A (BCL11 transcription factor A)
- ITSN2 (intersectin 2)
- KIF15 (kinesin family member 15)
- CTBS (chitobiase)
- ASRGL1 (asparaginase and isoaspartyl peptidase 1)
- LSM14A (LSM14A mRNA processing body assembly factor)
- PREPL (prolyl endopeptidase like)
- GAPDH (glyceraldehyde-3-phosphate dehydrogenase)
- ST8SIA3 (ST8 alpha-N-acetyl-neuraminide alpha-2,8-sialyltransferase 3)
- ADH5 (alcohol dehydrogenase 5 (class III), chi polypeptide)
- RERGL (RERG like)
- ITGA4 (integrin subunit alpha 4)
- DTNA (dystrobrevin alpha)
- KBTBD2 (kelch repeat and BTB domain containing 2)
- LILRB3 (leukocyte immunoglobulin like receptor B3)
- CALU (calumenin)
- IFNA14 (interferon alpha 14)
- PRY (PTPN13 like Y-linked)
- IDH3B (isocitrate dehydrogenase (NAD(+)) 3 non-catalytic subunit beta)
- PHKB (phosphorylase kinase regulatory subunit beta)
- IMP4 (IMP U3 small nucleolar ribonucleoprotein 4)
- HADHA (hydroxyacyl-CoA dehydrogenase trifunctional multienzyme complex subunit alpha)
- NOS2 (nitric oxide synthase 2)
- OGT (O-linked N-acetylglucosamine (GlcNAc) transferase)
- DECR1 (2,4-dienoyl-CoA reductase 1)
- HNRNPA3 (heterogeneous nuclear ribonucleoprotein A3)
- PGAM1 (phosphoglycerate mutase 1)
- HSP90B1 (heat shock protein 90 beta family member 1)
- HAVCR1 (hepatitis A virus cellular receptor 1)
- TAF4 (TATA-box binding protein associated factor 4)
- ERBIN (erbb2 interacting protein)
- GOLGA2 (golgin A2)
- CCDC25 (coiled-coil domain containing 25)
- OGFOD1 (2-oxoglutarate and iron dependent oxygenase domain containing 1)
- IGFBP1 (insulin like growth factor binding protein 1)
- LMO4 (LIM domain only 4)
- NOX4 (NADPH oxidase 4)
- CLCNKB (chloride voltage-gated channel Kb)
- KAT7 (lysine acetyltransferase 7)
- TRIM13 (tripartite motif containing 13)
- SNTB2 (syntrophin beta 2)
- APOE (apolipoprotein E)
- CA3 (carbonic anhydrase 3)
- STIMATE (STIM activating enhancer)
- AIMP1 (aminoacyl tRNA synthetase complex interacting multifunctional protein 1)
- TMEM106C (transmembrane protein 106C)
- UBQLN2 (ubiquilin 2)
- DICER1 (dicer 1, ribonuclease III)
- HAX1 (HCLS1 associated protein X-1)
- ITGA2B (integrin subunit alpha 2b)
- BOP1 (BOP1 ribosomal biogenesis factor)
- CD40 (CD40 molecule)
- KHDRBS3 (KH RNA binding domain containing, signal transduction associated 3)
- ISG20 (interferon stimulated exonuclease gene 20)
- KRT31 (keratin 31)
- PTPN22 (protein tyrosine phosphatase non-receptor type 22)
- ERLIN1 (ER lipid raft associated 1)
- KDM6A (lysine demethylase 6A)
- JUN (Jun proto-oncogene, AP-1 transcription factor subunit)
- MATR3 (matrin 3)
- PHGDH (phosphoglycerate dehydrogenase)
- PKP3 (plakophilin 3)
- SLC27A3 (solute carrier family 27 member 3)
- PTK2B (protein tyrosine kinase 2 beta)
- STX1A (syntaxin 1A)
- PGRMC1 (progesterone receptor membrane component 1)

Down-regulated or lower (79):
CPNE6, ALDOA, KCND3, LOC100170939, NOC2L, MRPS2, DAXX, MTCL1, RAB27A, OXCT1, GALC, B4GALT3, CD8B, TNFRSF4, ABCG1, B3GALT1, CDKN2D, HLA-DMA, DPT, CCL5, CDKN1A, AP1S1, IPO7, FKBP1A, ZNF79,
CD3E, CLN3, EGFR, CNOT6, PPP2R5D, CFAP410, CA12, ZNHIT2, ZNF783, AGPAT1, HFE, CEP135, CEBPD, NOSIP, EHMT1, ZNF593, ATP6V0C, CDC42BPA, ESRRA, SKIC2, EP300, LRP3, FDFT1, ZNHIT6, RAC2,
ASCL1, CD81, QTMAN, ANKRD12, CTRL, CHRNG, BNC2, ABHD5, MMP2, CLEC1B, ATF4, DIAPH2-AS1, NALF2, CASKIN2, ASB1, BAD, TMEM109, GABRR2, METTL4, ALDH9A1, GFER, LINC01565, CAPRIN1, CDK1, ASIC2,
RPAP1, STAT5B, ADCK2, BAIAP3

Gene set: CPC006 NCIH2073 6H-b675700.cdx-0.04
